Organism: Homo sapiens
Source: CM4AI KOLF21J CRISPRi Gene Perturbation Atlas, Harmonizome

Up-regulated genes (284):
LBP, TPPP, DLX4, CCDC9B, MBNL2, KRT81, CISD1, SSMEM1, CCDC166, TPTE, POLR3K, TMEM63B, PRR35, CCNF, TTLL8, SLC17A3, SIM1, IL4, VDR, SLC2A2, SBK3, EBI3, OR5H2, SEC31A, ZNF703,
SLC6A19, C1QL4, ETNPPL, NR4A2, KRTAP5-11, CIROP, IRAG2, DDX25, SERPINB7, OR52N4, STRIT1, UBXN10, PHOX2A, RASL11A, LY6S, TAS1R1, SPAG6, COPZ2, TXLNB, SVOP, ANKRD34A, NLRP5, MTFR2, ADTRP, PLA2G12B,
KPNA5, DNASE1L3, AGTR1, PIR, SRGN, MINAR2, IL33, MAJIN, EDN2, LHX3, CHCHD2, CALCA, ERVFRD-1, SLC35G6, FLT3LG, PDCD1, MDH1B, CLDN9, CHRNA10, PNOC, FCRL5, RRAGB, IFNLR1, ATP1A4, EBF4,
ABCC11, SNRK, C1GALT1C1L, CKM, ACSM1, TNFSF4, BARHL1, SRXN1, CCDC154, TBC1D26, NPIPA8, TNR, PARP3, LRRTM2, RGPD3, CD8A, APOC4, TMEM276-ZFTRAF1, MTX3, GSE1, TEX22, ZDHHC2, KCNJ4, LGI4, STOML2,
ZSCAN4, PGA3, ZNF266, LCNL1, FABP2, SYNM, CXCL13, IL22RA2, LYNX1, TRPM1, UMOD, XCL1, FAM186B, DSPP, FOLR3, ABTB3, TMEM132D, DUSP15, PFKFB4, CEACAM16, TNFSF18, HEATR9, NFKBIE, FYRD1, TUBB1,
TMEM121, MYEOV, RBM24, DKK1, UBA6, SLC4A8, PON1, GMNC, CRYGA, H3C14, DLK1, ARHGEF33, MAB21L3, HIP1, KIF2C, C11orf42, HABP2, TSGA10IP, CRKL, SPHKAP, DDB2, CCDC184, SLX1A, ACTN3, SLC26A4,
SCARA5, NECTIN4, C5AR2, LRRN4CL, SLAMF6, FAM180A, SPHK1, LRRIQ4, BTBD19, CTRC, TTL, OS9, TEKT5, CELF6, MROH5, CNPPD1, RGS8, EIF4E1B, LTF, FREM1, SLC22A13, OR5B12, GDNF, KRTAP5-2, VMO1,
GJC2, RCOR1, CYP1B1, GLOD5, ZFP92, ZNF593OS, PRICKLE4, OR56B2, ATXN1, OR5K3, TMC2, RASGRP3, ERMN, TWIST1, SLC26A1, PCDHGB2, TMPRSS11E, SYNGR4, LRRC24, TG, TMEM275, HNF1B, JHY, C11orf91, ZNF160,
TMEM95, IGLON5, H1-8, P2RY13, NMUR2, MYO1B, ZC3H4, F2, CCDC122, MMD2, CST5, PABPC1L2B, UBE2Z, ATXN7L3B, PAQR4, KLRF2, CIMAP1C, NLRP8, PLA2G2C, MR1, GCNT3, ATG13, CD27, HCRTR1, OTC,
CYP4A22, ISLR2, CCER2, TM4SF1, GBA3, PCDHGA1, KCNH7, PHF24, TSPAN1, PPFIBP1, FAM153A, GPR6, NAA11, MUC1, CYTH3, SGO2, SERPINB10, SKOR2, C10orf53, TAS2R46, SPINK9, PIK3R3, ZNF846, ADH1B, MGRN1,
ZNF648, CARD6, C2orf66, LMOD2, ZNF248, B3GALT5, PHKA2, HORMAD2, LOC128125822, ZNF804A, RSPH6A, SLC10A6, RPA4, CLEC6A, GDF7, LRRC52, PRH2, ZFP69, IQCF1, PHTF1, ANGPTL7, SYT14, SCAND1, RSPH10B2, OR6F1,
ANGPTL3, PAX8, PDF, NPAP1, LOXL4, RNF17, TAS2R38, TCAF2, SHANK2

Silenced gene: DEGS1
